Organism: Homo sapiens
Source: Harmonizome dataset CMAP Signatures of Differentially Expressed Genes for Small Molecules
Set type: small molecule perturbation
Association: gene-small molecule associations by differential expression of gene following small molecule perturbation
Measurement: gene expression by microarray

Increased expression (100):
- KLF5 (KLF transcription factor 5)
- CYLD (CYLD lysine 63 deubiquitinase)
- GM2A (ganglioside GM2 activator)
- VAV1 (vav guanine nucleotide exchange factor 1)
- TRIM36 (tripartite motif containing 36)
- MXD4 (MAX dimerization protein 4)
- USP5 (ubiquitin specific peptidase 5)
- EFNA1 (ephrin A1)
- OASL (2'-5'-oligoadenylate synthetase like)
- BRD4 (bromodomain containing 4)
- NOTCH2 (notch receptor 2)
- TRAFD1 (TRAF-type zinc finger domain containing 1)
- EPHA3 (EPH receptor A3)
- SERPINA1 (serpin family A member 1)
- AK1 (adenylate kinase 1)
- MINDY1 (MINDY lysine 48 deubiquitinase 1)
- MYOF (myoferlin)
- EML2 (EMAP like 2)
- NRF1 (nuclear respiratory factor 1)
- HLA-DPA1 (major histocompatibility complex, class II, DP alpha 1)
- LYN (LYN proto-oncogene, Src family tyrosine kinase)
- BTG2 (BTG anti-proliferation factor 2)
- PROX1 (prospero homeobox 1)
- HPS1 (HPS1 biogenesis of lysosomal organelles complex 3 subunit 1)
- GALK2 (galactokinase 2)
- CLSTN2 (calsyntenin 2)
- MAN1A2 (mannosidase alpha class 1A member 2)
- PDE4DIP (phosphodiesterase 4D interacting protein)
- RAD23B (RAD23 nucleotide excision repair protein B)
- ARPIN (actin related protein 2/3 complex inhibitor)
- TK2 (thymidine kinase 2)
- LINC00597 (long independently transcribed non-coding RNA 597)
- PLPP3 (phospholipid phosphatase 3)
- ATN1 (atrophin 1)
- C1QTNF3 (C1q and TNF related 3)
- CASP9 (caspase 9)
- TPMT (thiopurine S-methyltransferase)
- ARNT (aryl hydrocarbon receptor nuclear translocator)
- HNF4A (hepatocyte nuclear factor 4 alpha)
- NDE1 (nudE neurodevelopment protein 1)
- RUSC2 (RUN and SH3 domain containing 2)
- SAPCD1 (suppressor APC domain containing 1)
- IQSEC2 (IQ motif and Sec7 domain ArfGEF 2)
- UTS2 (urotensin 2)
- IL1R1 (interleukin 1 receptor type 1)
- ANKRD2 (ankyrin repeat domain 2)
- RHBDD3 (rhomboid domain containing 3)
- QKI (QKI, KH domain containing RNA binding)
- PBXIP1 (PBX homeobox interacting protein 1)
- SCHIP1 (schwannomin interacting protein 1)
- EDN3 (endothelin 3)
- TRAPPC14 (trafficking protein particle complex subunit 14)
- DCTN1 (dynactin subunit 1)
- DOK5 (docking protein 5)
- EPOR (erythropoietin receptor)
- RUNX1 (RUNX family transcription factor 1)
- CRTC1 (CREB regulated transcription coactivator 1)
- HIVEP3 (HIVEP zinc finger 3)
- FLRT3 (fibronectin leucine rich transmembrane protein 3)
- PSEN2 (presenilin 2)
- BMP2K (BMP2 inducible kinase)
- UBE3B (ubiquitin protein ligase E3B)
- NFATC3 (nuclear factor of activated T cells 3)
- CCNG2 (cyclin G2)
- CHD3 (chromodomain helicase DNA binding protein 3)
- ASPH (aspartate beta-hydroxylase)
- TNFRSF11B (TNF receptor superfamily member 11b)
- CSF1 (colony stimulating factor 1)
- VAMP1 (vesicle associated membrane protein 1)
- PLEC (plectin)
- ZFP36L1 (ZFP36 like 1 zinc finger CCCH-type)
- CACFD1 (calcium channel flower domain containing 1)
- PRDM2 (PR/SET domain 2)
- SEC14L1 (SEC14 like lipid binding 1)
- EHD2 (EH domain containing 2)
- ATF6B (activating transcription factor 6 beta)
- FN1 (fibronectin 1)
- PDLIM5 (PDZ and LIM domain 5)
- ADAM22 (ADAM metallopeptidase domain 22)
- GPC4 (glypican 4)
- ARL4C (ARF like GTPase 4C)
- SPTBN1 (spectrin beta, non-erythrocytic 1)
- HOXC8 (homeobox C8)
- AKR7A3 (aldo-keto reductase family 7 member A3)
- N4BP2L2 (NEDD4 binding protein 2 like 2)
- NUPR1 (nuclear protein 1, transcriptional regulator)
- SOCS1 (suppressor of cytokine signaling 1)
- RPGR (retinitis pigmentosa GTPase regulator)
- PCDHB12 (protocadherin beta 12)
- MLX (MAX dimerization protein MLX)
- OSBP2 (oxysterol binding protein 2)
- IFT140 (intraflagellar transport 140)
- JHY (junctional cadherin complex regulator)
- PCDHB13 (protocadherin beta 13)
- KIAA0513 (KIAA0513)
- NOL12 (nucleolar protein 12)
- UEVLD (UEV and lactate/malate dehyrogenase domains)
- CASZ1 (castor zinc finger 1)
- TMEFF1 (transmembrane protein with EGF like and two follistatin like domains 1)
- ZNF79 (zinc finger protein 79)

Decreased expression (98):
- AHDC1 (AT-hook DNA binding motif containing 1)
- ANKZF1 (ankyrin repeat and zinc finger peptidyl tRNA hydrolase 1)
- ASB9 (ankyrin repeat and SOCS box containing 9)
- BMAL2 (basic helix-loop-helix ARNT like 2)
- BYSL (bystin like)
- CBFA2T3 (CBFA2/RUNX1 partner transcriptional co-repressor 3)
- CCDC25 (coiled-coil domain containing 25)
- CCDC88C (coiled-coil and HOOK domain protein 88C)
- CCND1 (cyclin D1)
- COA7 (cytochrome c oxidase assembly factor 7)
- CPAP (centrosome assembly and centriole elongation protein)
- CRBN (cereblon)
- CXCL12 (C-X-C motif chemokine ligand 12)
- DDA1 (DET1 and DDB1 associated 1)
- DDX31 (DEAD-box helicase 31)
- DEPTOR (DEP domain containing MTOR interacting protein)
- DNAAF2 (dynein axonemal assembly factor 2)
- DNAJC17 (DnaJ heat shock protein family (Hsp40) member C17)
- DNAL4 (dynein axonemal light chain 4)
- DRC8 (dynein regulatory complex subunit 8)
- DSCAM (DS cell adhesion molecule)
- EEIG1 (estrogen-induced osteoclastogenesis regulator 1)
- EFHD2 (EF-hand domain family member D2)
- EGR3 (early growth response 3)
- ENTPD5 (ectonucleoside triphosphate diphosphohydrolase 5)
- FAM30A (family with sequence similarity 30 member A)
- FHIP2B (FHF complex subunit HOOK interacting protein 2B)
- FHL2 (four and a half LIM domains 2)
- FJX1 (four-jointed box kinase 1)
- FOXC1 (forkhead box C1)
- GNA13 (G protein subunit alpha 13)
- GPR19 (G protein-coupled receptor 19)
- GTF3C4 (general transcription factor IIIC subunit 4)
- GTPBP3 (GTP binding protein 3, mitochondrial)
- H2AC14 (H2A clustered histone 14)
- HIF1AN (hypoxia inducible factor 1 subunit alpha inhibitor)
- HSPB8 (heat shock protein family B (small) member 8)
- IER3 (immediate early response 3)
- IFT88 (intraflagellar transport 88)
- IGFBP4 (insulin like growth factor binding protein 4)
- IGFBP6 (insulin like growth factor binding protein 6)
- IRAK4 (interleukin 1 receptor associated kinase 4)
- JADE1 (jade family PHD finger 1)
- KMT5A (lysine methyltransferase 5A)
- KRI1 (KRI1 homolog)
- LRRC49 (leucine rich repeat containing 49)
- LYRM9 (LYR motif containing 9)
- MAFB (MAF bZIP transcription factor B)
- MAMLD1 (mastermind like domain containing 1)
- METTL25B (methyltransferase like 25B)
- MINDY3 (MINDY lysine 48 deubiquitinase 3)
- MPPED2 (metallophosphoesterase domain containing 2)
- MTRF1 (mitochondrial translation release factor 1)
- MYBL1 (MYB proto-oncogene like 1)
- MYC (MYC proto-oncogene, bHLH transcription factor)
- NDUFAF7 (NADH:ubiquinone oxidoreductase complex assembly factor 7)
- NPY1R (neuropeptide Y receptor Y1)
- NPY5R (neuropeptide Y receptor Y5)
- ORC1 (origin recognition complex subunit 1)
- PEX11A (peroxisomal biogenesis factor 11 alpha)
- PGCKA1 (PDCD10 and GCKIII kinases associated 1)
- PHLDA3 (pleckstrin homology like domain family A member 3)
- PIK3R2 (phosphoinositide-3-kinase regulatory subunit 2)
- PYCR3 (pyrroline-5-carboxylate reductase 3)
- RAB23 (RAB23, member RAS oncogene family)
- RAPGEFL1 (Rap guanine nucleotide exchange factor like 1)
- RASGRP1 (RAS guanyl releasing protein 1)
- RCL1 (RNA terminal phosphate cyclase like 1)
- RNF31 (ring finger protein 31)
- RRP9 (ribosomal RNA processing 9, U3 small nucleolar RNA binding protein)
- RRS1 (regulator of ribosome synthesis 1)
- SCYL2 (SCY1 like pseudokinase 2)
- SGK1 (serum/glucocorticoid regulated kinase 1)
- SH3BP5 (SH3 domain binding protein 5)
- SIAH2 (siah E3 ubiquitin protein ligase 2)
- SLC25A23 (solute carrier family 25 member 23)
- SMYD5 (SMYD family member 5)
- STC2 (stanniocalcin 2)
- SUV39H1 (SUV39H1 histone lysine methyltransferase)
- TAF13 (TATA-box binding protein associated factor 13)
- TBL3 (transducin beta like 3)
- TEDC2 (tubulin epsilon and delta complex 2)
- TGDS (TDP-glucose 4,6-dehydratase)
- THNSL1 (threonine synthase like 1)
- TMEM254 (transmembrane protein 254)
- TPBG (trophoblast glycoprotein)
- TSEN2 (tRNA splicing endonuclease subunit 2)
- TSKU (tsukushi, small leucine rich proteoglycan)
- TUBA4A (tubulin alpha 4a)
- TWNK (twinkle mtDNA helicase)
- URB2 (URB2 ribosome biogenesis homolog)
- USP18 (ubiquitin specific peptidase 18)
- WDR43 (WD repeat domain 43)
- XBP1 (X-box binding protein 1)
- ZDHHC24 (zDHHC palmitoyltransferase 24)
- ZNF180 (zinc finger protein 180)
- ZNF239 (zinc finger protein 239)
- ZSCAN9 (zinc finger and SCAN domain containing 9)

Gene set: fulvestrant-6955
